# Supplemental, PMC5884884 (Tablesupplemental)

Organism: Homo sapiens
Source: Enrichr library Table Mining of CRISPR Studies
Set type: hits from tables of published CRISPR screens

Genes (185):
FABP3 RANBP1 DYNLL2 EFHD2 AP2A1 PDCD6IP ELAVL1 IGF2BP1 DBNL PIN1 CSTF2 LIG1 NENF OPA1 STAT3 CDC5L HEXB PPP1CA ZFR ATP6V1G1 PFN1 HSP90AA1 GNPDA2 CTNNBL1 PPIB
EPPK1 XRCC1 CELF2 BHMT DMD KLHL31 PGM1 DPP3 ELAVL3 DDI2 NME3 SERBP1 CUL4B KRT4 FBL EIF3K SYNCRIP FKBP9 RPS17 EPCAM CAPZA1 ACTN1 CDH2 GNL3 ATXN2L
SFPQ TARDBPP1 NPC2 NCKAP1 TOP2B PPP1CB ALYREF FKBP4 COPS4 HSPA8 MYH1 PKP3 GSTP1 MATN4 JUP ACTN4 ATOX1 HOMER2 PGAM2 C1QBP PFN2 RBM4B RBP4 DDOST SEC23A
CDC73 STMN1 PDIA3 PRPF19 PPIA AHCYL2 ALAD HNRNPL HNRNPM CNDP2 MMP9 PAIP2B MSI1 MDH1B PTBP1 TXNDC12 FLNA CASQ2 G6PD IDH3A UCHL5 PRDX4 SERPINA1 ATAD3B SCAMP1
MYEF2 ATP5F1A VPS28 NUTF2 RPL26 CAVIN4 PLS3 EIF3H DDT RPLP2 P4HB CPOX NUP93 SNU13 CYFIP1 ALDOB EIF2B4 KRT17 PBX4 NCBP2 CFL1 PPA1 CYC1 CCT2 CA2
GMFB AATF ERP44 ITGB4 DDX1 FREM3 PLXNA1 PYCARD SFXN1 COL5A1 HMGA2 H1-10 RAB11A IQGAP1 RPN2 ATF7IP CFL2 PSMC4 EIF3E APOA1 STAU1 KRT5 AKAP8L PGK1 EIF2S2
TJP1 ACADSB CTTN PRSS16 PSPC1 PDLIM1 CALR ST13 GSTO2 ADPRH GABPA CAPN9 APOA2 PITPNA CARHSP1 KPNA3 PDCD5 UBE2V2 ITGAV NRAP PCBD1 FKBP2 ACTR3 YWHAZ KRT8
GAPDH CAPZB PGD DARS1 CWC22 COTL1 RAD21 HNRNPK HNRNPAB GTF2F1

Study: PMC5884884
